# thiamazole-3898

Organism: Homo sapiens
Source: Harmonizome dataset CMAP Signatures of Differentially Expressed Genes for Small Molecules
Set type: small molecule perturbation
Association: gene-small molecule associations by differential expression of gene following small molecule perturbation
Measurement: gene expression by microarray

Increased expression (98):
CDC42, CFAP45, ESR1, PCDHGA3, KLRA1P, MAPK11, SLC52A1, F13A1, UCHL1, ZSCAN32, PLIN2, CRMP1, ADGRA2, TESMIN, PDE12, ATAT1, PAX8, NT5DC3, LAT2, KIT, HEY2, ELP6, NUDT11, CARF, BMP15,
BGN, ZNF224, GUSBP3, DRD2, PFKFB1, TNFSF18, EYA3, NEUROD4, CDK3, CAPZB, NFKBIB, USP2, BCL9, BMP5, TMT1A, DCBLD2, KIF25, ERN1, KLHL28, MMP13, TMOD1, SLC66A1, VPS45, TCIM, H6PD,
TNKS, DOCK9, TPSG1, ARVCF, NPR3, MMP11, ACRV1, PEG10, MINK1, NRP2, ATP8B1, CFAP410, HNRNPM, GSK3A, SIRT5, TRPV1, CREBBP, RNF126P1, PPP1R14D, CELP, REEP2, ZC2HC1C, RPL10L, ALCAM, LCOR,
NR2F1, INKA2, ECPAS, RAB40C, SAA4, IGSF6, CEP41, PARVA, PIP5K1A, ACACA, FEZ1, MIA2, H4C5, THTPA, TRO, DNPH1, CDR2L, SLC66A3, BUB1, LMO1, TTC39A, INO80D, GPR137

Decreased expression (100):
ACBD4, AFAP1, AKR1B1, ATP6V0A4, BBC3, BST2, BTBD8, C1orf56, C3, C5AR2, CAMKMT, CCNK, CD3D, CD82, CFHR4, CKMT2, CNR2, CSF1R, CYP17A1, CYP2B7P, DAAM2, DAGLA, DEF6, DNAJC28, DPY19L1P1,
ERN2, FAM30A, FAT4, GALR2, GBP2, GCNT2, GJA9, GLDC, GNAT2, GNG3, GPR157, GPRC5D, GPRIN2, GPT, GSTM2, H1-3, H2AC18, H2BC14, HIVEP3, HOXA1, HS3ST3A1, HSF4, HTR1E, IL12RB1, ITGA3,
KCNS1, KLK8, KRT15, LOC729164, MATK, MCC, MFSD6, NBR2, NCALD, NEURL1, NIPSNAP3B, NKX3-2, NLRX1, NPFFR1, PAX9, PCDHB13, PIGQ, PLD2, PLEKHA6, PLEKHF1, PPP1R9A, PPT2, RAB3IL1, RNF39, ROM1,
RPL23AP32, SCARA3, SECTM1, SERPINB5, SERPINB8, SLC41A3, SLC7A9, SPTBN2, TCTN2, TFDP3, THRB, TNFSF9, TNNT2, TRPV6, TTLL1, UPK2, VASH1, VEGFB, WLS, WNT16, XAB2, ZNF205, ZNF639, ZNF701, ZNF76
